# LJP007 PC3 24H-GSK-1059615-3.33

Organism: Homo sapiens
Source: Enrichr library LINCS L1000 Chem Pert
Set type: genes differentially expressed after treatment with a drug or compound
Resource: https://clue.io/

Up-regulated or higher (103):
NBPF10 ARHGEF18 LIMCH1 F2R MT1H DEPP1 ATP6AP1 TWIST1 PKD1P1 PLCB4 YIPF3 LDOC1 DSP STK38L FOXC1 RNF24 PIP5K1B GSN FNDC3B OPTN LBH PRSS8 AQP1 DIPK1A FGFR2
DNAJC6 CD74 CEACAM6 RETREG1 CPD PDCD4 HTATIP2 KLF9 TIPARP MT1F SLC38A1 VGLL1 COL4A2 PRSS23 EDNRA FAM50A WAC INSR S100P NET1 TPP1 FOXO4 FHL1 ZNF91 WIPI1
YTHDF1 SAT1 STK39 ITGB5 ABCA2 LITAF ZSWIM8 NOTCH2NLA GRN TXNIP COL4A1 AREG PDE4DIP ADGRG6 CFTR MANSC1 CLCN3 SERINC3 TUFT1 LAMA3 SPATA20 TRIM2 TMEM63A NEDD9 CCNG2
SELENOP TSPAN13 P4HTM FGG LOC399491 AHR TNFSF10 GATA3 SQSTM1 KRT8 LARP1 ZNF264 NPIPA1 JAG1 TFAP2A MAN2A1 HPRT1 BTG1 HDAC6 LY75 FBLN1 EPAS1 KRT18 CDK19 IDO1
ITGAV RAPGEF2 KYNU

Down-regulated or lower (88):
MICU2, ANXA6, SERPINE2, TFDP1, IFRD2, MCM4, SFN, MATN2, ZMYM2, HSPB8, CDC20, EBNA1BP2, MYL6B, BNIP3, RANBP1, FAH, H4C3, ECI2, FOSL1, HSPD1, IGFBP6, AK4, CDC25A, PHLDA2, ZFP36L1,
MLLT11, ODC1, IFITM3, MTHFD1, FABP5, SRM, ALDH3A1, CDC6, DES, CEP15, CX3CR1, PIR, GPR88, MRPS28, SLIRP, MRPL57, UNG, NQO1, AK1, EGR3, TYMS, MTERF3, NAV3, SIVA1, GPI,
MRPL12, TMSB15A, MAPKAPK3, H2AX, PCLAF, ITM2A, PBK, RGS2, MCM5, AZGP1, RFC3, STMN1, CD320, CDK4, CDC42, GYG1, ARPP19, NDN, MRPL20, CCNE2, DUSP2, PSMG1, DTL, RFC2, PKIA,
EZH2, SPON1, POLE2, HSPH1, TMEM97, SLC16A3, KIT, ETS1, KRT15, TSPYL5, PAICS, MRTO4, GINS2
